# A549 OFLOXACIN 1ΜM 24H

Organism: Homo sapiens
Source: Enrichr library Sciplex Drug Perturbation Signatures 2025
Set type: genes differentially expressed after treatment with a drug or compound
Resource: https://jaspar.elixir.no/

Up-regulated or higher (499):
AAK1, ABCC1, ABTB3, ACBD6, ACLY, ACTN4, ACTR3, AFTPH, AHSA1, AK5, AKAP12, AKR1B1, AKR1B10, AKR1C1, AKR1C3, ALDH3A1, ALDH3A2, ALDH9A1, ANKFY1, ANKRD12, ANKRD28, ANKRD33B, ANXA1, ANXA2, AP3M1,
ARHGAP12, ARHGAP24, ARHGAP35, ASAP1, ASCC1, ASPM, ATM, ATP1B3, ATP2A2, ATP2B4, ATP5MC2, ATP6V0A1, ATXN2, ATXN7L1, AURKA, AURKAIP1, AVL9, BAMBI, BAZ2A, BCAP29, BCAP31, BCKDHB, BCOR, BICD1, BLTP1,
BMPR2, BRCA1, BSG, BUD23, C1QBP, CACNA2D1, CADM2, CALM1, CALR, CALU, CAND1, CANX, CARMIL1, CARS1, CASC3, CAVIN1, CCAR1, CCDC88A, CCND3, CCNF, CCNY, CCT3, CCT7, CD109, CD151,
CD81, CDK6, CEACAM6, CELSR1, CEP83, CFH, CHAF1A, CHCHD3, CHD1, CHMP4B, CKAP5, CLN6, CLPTM1, CLSPN, CLTC, CLU, CMIP, CNNM1, CNNM2, CNTROB, COL5A2, CPEB4, CPM, CPNE4, CSE1L,
CST1, CTPS1, CTTN, CUEDC1, CYP2S1, DAG1, DDTL, DDX18, DDX56, DENND1A, DIP2B, DIS3L, DLGAP3, DMAP1, DNAJC1, DNAJC10, DNMBP, DOCK1, DOCK10, DOCK4, DPYD, DPYSL2, DST, DSTN, EEF2,
EEF2K, EEPD1, EGFR, EIF2AK2, EIF2S2, EIF3I, EIF5AL1, ELMO1, ELP2, EMP2, ENO1, EPAS1, EPHX1, ERCC8, EREG, ERI3, ERRFI1, EVA1C, EVL, EXT2, FADS2, FAM168A, FAM193A, FANCA, FDPS,
FEZ2, FGF13, FKRP, FLNA, FMNL2, FOXRED2, G3BP1, GALNT10, GALNT14, GAPDH, GARRE1, GART, GATAD2B, GBA2, GCLM, GCNT2, GCNT3, GDAP1, GGA2, GINS1, GLIS3, GNAI1, GPATCH2, GPD2, GPRC5A,
GPS2, GPX2, GRAMD1A, GRIN2B, GSPT1, GSTP1, GTF2B, GULP1, H1-3, H4C3, HACD3, HAUS6, HDAC3, HELLS, HERC4, HLA-E, HLTF, HMOX1, HNRNPLL, HPGD, HSP90AA1, IDH3B, IFFO2, IGFBP4, IKBIP,
IL6ST, ILKAP, INTS1, ITGA6, ITPR2, JAK1, JAKMIP3, JPT1, KANSL1, KDELR2, KDM2A, KEAP1, KIAA1958, KIF15, KIF21A, KIF2C, KIRREL1, KLHL15, KLHL25, KPNB1, KRABD4, KRT18, KRT19, KRT8, KRT81,
KSR1, LAMP2, LARP4B, LCLAT1, LDHA, LMF2, LMNA, LOC112694756, LPP, LRCH3, LYN, LYPLA1, MACF1, MACROD1, MALT1, MAP2K3, MAP3K5, MAP4, MAP7D1, MAPK14, MBD5, MED13, MEGF9, MELK, MELTF,
METAP2, MINDY2, MIS18BP1, MKLN1, MORF4L2, MPG, MPZL1, MRFAP1, MRPS5, MRTFA, MTA3, MYADM, MYCBP2, MYH9, MYO9B, MYOF, NAA15, NAA25, NAP1L4, NAXE, NBEAL1, NCAPD2, NDUFAF7, NDUFS1, NDUFS5,
NEDD4, NEDD4L, NF1, NFKBIB, NKAIN3, NME1, NMRAL1, NOP53, NPAS2, NQO1, NR6A1, NRCAM, NRG1, NRG2, NRXN2, NSRP1, NTN4, NUAK2, NUCB1, NUMA1, OSBPL10, OSBPL8, PA2G4, PACS1, PAIP1,
PALLD, PARD6B, PBX1, PCNX2, PCOLCE2, PDE4B, PDHX, PELP1, PFN1, PGRMC2, PHC3, PHF14, PHIP, PHLPP1, PIK3C2A, PITPNB, PITPNC1, PKM, PLCE1, PLEC, PMEPA1, PNPLA6, POLK, POTEF, PPIL2,
PPP3CA, PPP6R3, PPRC1, PRKAG1, PRKAR1B, PRKD1, PRKD3, PRKX, PRPSAP2, PRSS23, PRSS3, PSMA2, PSMD1, PSMD11, PSMD8, PSMF1, PTDSS2, PTEN, PTGES2, PTMS, PTOV1, PTPRG, PUM1, QKI, RANBP9,
RAPGEF2, RBFOX3, RBM10, RBM28, RBM47, RBPJ, RERE, RFX3, RHBDD1, RHEB, RHOC, RIC8B, RLF, RNASEH1, RNF216, RNF217, RNF40, RORA, RPL19, RPL3, RPL39, RPL5, RPLP1, RPS2, RPS21,
RPS6KA6, RPTOR, RPUSD3, RRBP1, RSPO3, RSPRY1, RSU1, RTF1, RTN4, RTTN, RYBP, RYK, S100A4, S100A6, SAE1, SAR1B, SCAPER, SCD, SEC31A, SECISBP2, SEL1L3, SEMA3A, SEMA3C, SENP7, SERINC3,
SF3B3, SFTPA2, SIK3, SLC16A4, SLC25A13, SLC2A6, SLC35B4, SLC38A10, SLC39A11, SLC39A14, SLC6A4, SLC7A11, SLCO3A1, SLTM, SMAD4, SMARCA1, SMARCA4, SMARCC1, SNAP25, SNX27, SPAG1, SPATA6L, SPATS2, SPATS2L, SPTAN1,
SPTBN1, SQLE, SRSF4, STT3A, SUGCT, SUPT5H, SYCP2, SYT1, TACC2, TAF2, TAOK2, TAPBP, TAX1BP1, TBC1D31, TBC1D4, TBC1D8, TBC1D9B, TCF20, TCF7L2, TEAD1, TGFB1, TGFBI, TGM2, TGOLN2, TIMM50,
TK1, TMCC1, TMEM135, TMEM161A, TMEM184A, TMSB10, TMX1, TP53BP1, TPM1, TPM4, TRAM2, TRIM44, TRIML2, TRRAP, TSKU, TTC23, TTC3, TTC7A, TUBB, TUBB4B, U2SURP, UBL4A, UBN2, UBTF, UGDH,
UGGT2, UNC5D, UTP4, VDAC2, VEZT, VKORC1L1, VPS35, VPS72, WAC, WDR73, WNK1, WWC1, YTHDF3, ZBTB35, ZBTB4, ZC3H3, ZCCHC7, ZFAND3, ZFHX3, ZFR, ZMYM5, ZNF326, ZNF407, ZNF609

Down-regulated or lower (499):
KMT2A LARP4 PPP6R2 TRIM13 GMDS HADHA MYO1E CAMK2D WWOX NBEA MAP1B KRT7 PLEKHA5 RPS9 SETD5 VPS35L PDZD8 RPS24 GLYR1 USP37 BAZ1B TBC1D5 NUP210 PM20D1 STRN3
TRPM7 WIPF1 BLTP3B APPBP2 RNF145 PDE4D PDE7A EHBP1 PHGDH WDR7 GRB2 CPT1A PTPN3 CSNK2A2 CACNA1D DDB1 GLG1 TTLL10 GRN COL4A3 VPS13B PAN3 ERGIC1 SCYL2 ADGRA3
PLXNA2 LGSN ARID1A GPCPD1 PARD3 TCF12 FAM120A PLD3 PSMB7 ACER3 PARVA ZSCAN5A SEC24D UBE2O CNTNAP3B MED29 SH3RF2 RPL30 OSBPL9 PCM1 PUM2 ADPGK COA1 TNKS2 TNRC6A
ITFG2 MYO18A MCM9 OPHN1 TP53 STK39 MTUS1 KCMF1 ASH1L NUSAP1 PIKFYVE GMPS APP GALNT2 RALGAPB MICU1 SMG6 NFIB PTPRM DCTN4 CPPED1 SAMD8 CMC1 ETFA SHLD2
COG5 CLIP1 PATJ TOP2B UBE2G1 SERPINB1 FKBP15 ARHGAP5 SRSF11 HM13 DDX42 EGLN1 ROCK2 GIGYF2 LRIF1 CALD1 SND1 FOCAD DDX52 MLEC HS2ST1 CYP24A1 SH3D19 IFT74 SYMPK
MAP2K6 CHD8 EPB41L1 LAMB1 AHNAK RARRES1 FLOT2 SLC44A1 ARB2A SKAP2 TMEM51 ZYG11B MYO19 SLC25A16 STX8 BCAR3 RPRD2 MTCL2 CCDC14 SGCE LARS2 FZR1 CLTA BDP1 FANCL
KIF4A ICE2 SLC22A3 ZMYM2 BCAS3 DSTYK PHACTR4 ARFGEF3 ANK3 KLF6 UBE2R2 C1RL TET3 YWHAE DYNC1H1 SSH2 MAP7 MORF4L1 CRK AGR2 KLF12 RNF213 CSGALNACT1 RPS3 ANAPC5
SERPINE1 UBAP2 FGB SMYD3 ANXA4 PTPRA POU2F1 SPG11 EXOC2 IGFBP3 MLXIP SLC38A2 WASL FAM219A ERCC1 RPH3AL MFF FAM20B CTNNA1 TAOK3 HECTD4 MEIS2 MBTPS2 GPATCH8 HERC2
ATXN1 RASAL2 ERC2 PCDH9 SLC38A1 TALDO1 TFDP2 SLC38A7 ITGB1 RAB1A INPP4A NUDCD3 ST3GAL3 PSMD4 NEO1 FOXP1 RPS6KA3 TTL CAPN2 ERBIN ZNF566 ALDH1A1 RPS27L PRNP UBE2D2
MUC5AC POLE2 GCFC2 MED13L TBCE FILIP1 CUX1 GFPT1 HUWE1 ANKRD11 ARIH1 PTPN4 SUPT6H RBM33 SKIL TFPI KCNT2 AUH KLHL23 BOD1L1 ANKRD27 HACD2 DARS1 RAB11FIP1 SMOX
ZNF33B PDCD11 PPFIA1 RPSA LIMCH1 PCED1B PLEKHH2 YAF2 VCP MTHFD1L SYNE2 EXT1 CEP112 PSEN1 USP53 GOLGA4 PPP1R13B RNF19A PDE3A FAF1 FTO CPLX2 RACK1 NECTIN2 ARHGAP11B
KLHL42 GPR39 SGCD PDE10A PABPC1 BTG1 GOSR1 ITGA3 PHKB ERMP1 DOCK5 TOB1 TNS3 CATSPERB PNISR FTH1 METTL16 WARS1 USP36 ABCC3 ZNF280D IPO7 TFG PTAR1 NCOA2
MDM2 ECPAS SMG1 THSD4 UBTD2 SRGAP1 TMTC2 NEB DCAF6 EIF3H PTPRJ DIDO1 TNRC6B N4BP2L2 MTPAP SMAD6 GABRB3 PLCB4 PSME4 ZMYND8 RAP1B USP9X TXNRD1 KDM4C RABGAP1
RPS19 KYNU MSI2 PIAS1 EXOC4 XIAP TNRC18 SESTD1 ATOSA EML4 WWP1 ZMPSTE24 ZKSCAN1 HNRNPUL1 KIF1B BIRC6 TOP2A CCDC91 AKAP9 INO80D ZNF148 SLC7A1 RPS4X RHPN2 MUC5B
TMEM131 SLC49A4 SRFBP1 ZBTB20 ARFGEF1 KDM1A PPP2CB GPC6 NCOA1 TPT1 RPS27A TGFBR2 CUL2 SNRNP200 IGSF11 NUCKS1 RBM6 KHDRBS1 DNAJC22 IQGAP2 ZNF638 HSPA9 ATP2B1 ITPRIPL2 SHTN1
CFLAR H1-10 PLD5 EIF3A USP8 FTL DCAF10 ACBD3 RALGAPA1 REEP3 PDE8A SNX6 NRSN2 CCT4 THOC2 FA2H UBXN4 NDE1 CPLANE1 PTPRF ATP6V1C1 TRAK1 ADGRE5 LIMD1 RNF43
CENPF ARHGAP26 PRRC2B MIA2 YWHAZ RPL13A TANC1 ALCAM UTY CDC42BPA DHDDS PSD3 RIN2 SLC6A6 SSH1 POLR2B TUBB6 CAMTA1 MCU CTNND1 FSTL4 RNF38 NUBPL PTP4A1 MRRF
PHLPP2 CENPP MCL1 ARMC9 TRA2B PDE8B SERINC5 YIPF4 DIP2A KIAA0319 ITGA2 AFAP1 MYO1D NINL CHD9 ZSWIM6 MAML3 SMURF2 TCP11L1 NFIA CASK SMC4 CYBA LIN9 EIF4G3
RPL7A PDLIM5 MLLT10 NSMCE2 SLC20A2 AGAP1 SPNS1 CA12 FBXL17 DYM HNRNPL PAPPA NLGN4Y CP NCOR1 C5 TUBA1C LRMDA THRB UBL3 WRN HDGF SERPINA2 CFAP44 CCDC57
BTBD9 TULP4 KNL1 FBXL7 LRBA HIF1A PDIA3 ARHGEF28 SCAMP2 LGALS3BP ADAM10 NPTN VCAN PRPF40A AAGAB SQSTM1 RASA2 MYO10 CRIM1 PCDHB16 UIMC1 UBE3C LARGE1 TMPRSS4
